Gene set: CPC008 VCAP 24H-ncgc00182357-01-10.0
Species: Homo sapiens
Database: Enrichr library LINCS L1000 Chem Pert
Set type: genes differentially expressed after treatment with a drug or compound
Resource: https://clue.io/

Up-regulated or higher (57):
- PRB1 (proline rich protein BstNI subfamily 1)
- CDHR1 (cadherin related family member 1)
- CAT (catalase)
- APEH (acylaminoacyl-peptide hydrolase)
- LSM14A (LSM14A mRNA processing body assembly factor)
- CD81 (CD81 molecule)
- LDHA (lactate dehydrogenase A)
- CANT1 (calcium activated nucleotidase 1)
- BNC2 (basonuclin zinc finger protein 2)
- CALCRL (calcitonin receptor like receptor)
- DOCK6 (dedicator of cytokinesis 6)
- DNAJC4 (DnaJ heat shock protein family (Hsp40) member C4)
- CD47 (CD47 molecule)
- CEP97 (centrosomal protein 97)
- ERLIN1 (ER lipid raft associated 1)
- LYRM1 (LYR motif containing 1)
- POLD4 (DNA polymerase delta 4, accessory subunit)
- MYLK (myosin light chain kinase)
- APOBEC3G (apolipoprotein B mRNA editing enzyme catalytic subunit 3G)
- RETREG2 (reticulophagy regulator family member 2)
- IQGAP1 (IQ motif containing GTPase activating protein 1)
- CDH15 (cadherin 15)
- ALDOB (aldolase, fructose-bisphosphate B)
- TFDP1 (transcription factor Dp-1)
- JUN (Jun proto-oncogene, AP-1 transcription factor subunit)
- MISP (mitotic spindle positioning)
- PTK2B (protein tyrosine kinase 2 beta)
- HEG1 (heart development protein with EGF like domains 1)
- B3GALT1 (beta-1,3-galactosyltransferase 1)
- DTL (denticleless E3 ubiquitin protein ligase adapter)
- RPAP1 (RNA polymerase II associated protein 1)
- AOX1 (aldehyde oxidase 1)
- CAPRIN1 (cell cycle associated protein 1)
- SKIC2 (SKI2 subunit of superkiller complex)
- SMC1A (structural maintenance of chromosomes 1A)
- CEBPD (CCAAT enhancer binding protein delta)
- ADH5 (alcohol dehydrogenase 5 (class III), chi polypeptide)
- AMT (aminomethyltransferase)
- METTL4 (methyltransferase 4, N6-adenosine)
- NOC2L (NOC2 like nucleolar associated transcriptional repressor)
- STX1A (syntaxin 1A)
- ANKRD12 (ankyrin repeat domain 12)
- ADCY2 (adenylate cyclase 2)
- PKP3 (plakophilin 3)
- HCG4B (HLA complex group 4B)
- ATP5MJ (ATP synthase membrane subunit j)
- DPT (dermatopontin)
- PPWD1 (peptidylprolyl isomerase domain and WD repeat containing 1)
- RBM15B (RNA binding motif protein 15B)
- AMIGO2 (adhesion molecule with Ig like domain 2)
- KCND3 (potassium voltage-gated channel subfamily D member 3)
- CHIC2 (cysteine rich hydrophobic domain 2)
- SYNGR3 (synaptogyrin 3)
- APOE (apolipoprotein E)
- AMZ2 (archaelysin family metallopeptidase 2)
- ATAD2 (ATPase family AAA domain containing 2)
- EP300 (EP300 lysine acetyltransferase)

Down-regulated or lower (35):
- ZNF83 (zinc finger protein 83)
- CPNE3 (copine 3)
- PVR (PVR cell adhesion molecule)
- ZNF821 (zinc finger protein 821)
- CDC25A (cell division cycle 25A)
- FKBP4 (FKBP prolyl isomerase 4)
- OR10J1 (olfactory receptor family 10 subfamily J member 1)
- ECEL1 (endothelin converting enzyme like 1)
- CETN3 (centrin 3)
- IKBKB (inhibitor of nuclear factor kappa B kinase subunit beta)
- ARHGEF4 (Rho guanine nucleotide exchange factor 4)
- DOCK9 (dedicator of cytokinesis 9)
- MAPKAPK2 (MAPK activated protein kinase 2)
- GMDS (GDP-mannose 4,6-dehydratase)
- KPNB1 (karyopherin subunit beta 1)
- TEDC2 (tubulin epsilon and delta complex 2)
- KARS1 (lysyl-tRNA synthetase 1)
- PTK2 (protein tyrosine kinase 2)
- SPTAN1 (spectrin alpha, non-erythrocytic 1)
- H2AC4 (H2A clustered histone 4)
- COPB2 (coat protein complex I subunit beta 2)
- HMBS (hydroxymethylbilane synthase)
- KYAT3 (kynurenine aminotransferase 3)
- DTX2 (deltex E3 ubiquitin ligase 2)
- CDK10 (cyclin dependent kinase 10)
- ERN1 (endoplasmic reticulum to nucleus signaling 1)
- ABCF1 (ATP binding cassette subfamily F member 1)
- NHLRC2 (NHL repeat containing 2)
- SNX11 (sorting nexin 11)
- L1CAM (L1 cell adhesion molecule)
- CMPK1 (cytidine/uridine monophosphate kinase 1)
- RECK (reversion inducing cysteine rich protein with kazal motifs)
- ZNF862 (zinc finger protein 862)
- CPSF7 (cleavage and polyadenylation specific factor 7)
- TGFBR2 (transforming growth factor beta receptor 2)
